estradiol homo sapiens gpl570 gse29881 chdir
Homo sapiens, Enrichr library Drug Perturbations from GEO 2014

Study: GSE29881
Set type: genes differentially expressed after treatment with a drug or compound
Resource: http://www.ncbi.nlm.nih.gov/geo/

Up-regulated or higher (316):
SSB, METTL9, CYB5R3, SC5D, CALD1, COL4A1, YBX1, TMEM14B, CD47, SET, FERMT2, LOC732199, RPL15, EIF1, MRPL33, LRP10, NORAD, SUMO2, EMP1, NOL7, FXR1, RPL26L1, ATP2A2, THBS1, DKK3,
HSPA4, TJP1, RPL18, CAV1, HSP90AB1, CSNK1E, ACTG1, IGFBP7, EIF4B, PRNP, MMRN1, MRC2, SNHG20, IFITM1, MYCT1, FBLIM1, SRPRA, JAK1, PTEN, ARL8A, SERPINE1, RPS11, RPS18, RHOA, GTSE1,
DCHS1, RAB14, POLR1D, TMEM245, NOP58, PGAM1, RHOB, NUTF2, FNDC3B, B2M, RBM44, PTPRM, ADM, CLDN11, CPT1A, HADHA, YES1, GATD1, SAT1, GJA4, UXT, FSCN1, ATP5MC3, JTB, LAPTM4B,
EIF5, ENO1, H3P6, PDE12, BTF3, TGFB1I1, HEY2, CCNI, TMED10, MIB2, CXCR4, EIF5A, RPL30, AP3D1, RPL32, FTO, CANX, RPS7, KTN1, CNIH4, DYSF, ARPC5, KIAA0319L, RAD23B, YBX3,
CCL2, RPS6, NUCKS1, CTSB, PHACTR2, RNASEH2C, SON, SH3GLB1, TPM1, YWHAB, STK24, SARAF, NLN, LRRC8C, ATP5PD, ARMCX3, GLO1, MKNK2, ANXA7, ZFAND3, CYTL1, MGAT4B, NDUFC1, PLXNA1, LTBP2,
GTF3A, ASAH1, CAV2, NEAT1, FBN2, PABPC3, RAC2, RPL27, KRTCAP2, PDIA3, MT-CO3, DIPK1B, CYP51A1P2, RPS7P11, TMBIM6, COMMD6, LGALS3, NCKAP1, ATP6V0E1, NDUFA11, PRDX2, SULT1E1, LIPA, ANGPT2, NIBAN2,
BACE2, FTL, PABPC1, MXRA7, SVIL, GDI2, GABARAPL2, CYSTM1, UQCRH, PREX2, TPT1, RPL23, PRXL2A, MALAT1, CCN2, TCF4, CCNG1, MARCKS, WDR1, ODC1, GJA1, NACC1, TKT, LOC728026, TNFSF10,
NACA4P, SH3KBP1, MORN4, LSS, PRR11, CNIH1, RAB1B, ANKRD10, ITGB1, CALR, ARSB, NDUFS4, TAF1D, NONO, CAPRIN1, HSF1, CSRP1, ZNF706, CCAR1, SNORA14B, MTUS1, TFPI2, LOC100505937, CSNK1A1, PTMA,
TM4SF1, RPS20, FSTL1, RPS13, TPRKB, MECOM, LRRC8A, RTL8C, CNN3, FN1, HERC2P9, GPX8, SSR3, TMEM50A, TMED9, SSR4, SMURF2, UBC, CLIC4, PSMF1, SRP9, RPS23, CARD10, NREP, CMTM7,
PTMAP7, TMA7, CBX6, RHOJ, CYC1, MMP1, CDIPT, GJA5, HSPA8, RB1CC1, ESD, MRPL57, LOX, DUSP6, WLS, HLA-H, PPA1, FTX, CLEC18C, NPC2, RGCC, SNRPF, FAM43A, ANKRD1, RPL10A,
LAMP1, HUWE1, DIPK1A, CFL1, KCTD12, YWHAZ, CDK2AP1, RPS25, VASH1, BRD4, CRIM1, NFIC, SPARC, RNH1, SMG7, FEZ2, ANXA3, MCL1, SRGAP2C, HSP90B1, TCIM, GNS, HINT1, UNC5B, GLRX2,
H19, GNAS, TMED2, RPL27A, ATP5F1C, ZCRB1, MDK, PDCD6IP, COL6A1, PLXNA2, EEF2, DOCK4, PPP1CB, NDUFB2, EEF1A1, RDX, CTTN, LINC00520, MICAL2, TANK, ATP5MC2, DMAC1, NPM1, GRN, SCD,
MSMO1, EIF1B, TRIB3, EIF2S3, PEBP1, SERBP1, PANK3, SULF1, KIT, IARS1, SNX5, EPAS1, UBA52, SEMA3F, TXNIP, IFI16
